Gene set: GW-311616
Species: Homo sapiens
Database: Enrichr library LINCS L1000 Chem Pert Consensus Sigs
Set type: genes differentially expressed after treatment with a drug or compound
Resource: https://maayanlab.cloud/sigcom-lincs/#/Download

Up-regulated or higher (246):
EIF1AY, MATN2, FAXDC2, LYPD1, AKAP1, CTNND2, KRT5, SRSF1, TSPAN8, TUBB6, MYH11, ANXA9, TCEAL2, NAV2, DPEP1, ERC1, CSRP2, SYNM, CFI, EMP2, E2F2, KRT13, ERAP1, CRISP3, COL3A1,
BEX1, TSPAN3, FXYD3, IPO7, IRF7, AKR1B10, RGCC, CRNN, ID4, IFRD2, ENTPD3, ECM1, F12, NCOA2, LGR5, SPINK1, EIF5, UCHL1, HLA-DQA1, HERC5, MYH10, NGRN, DMD, MYBPC1, DMAC2L,
TUBB2B, PTP4A3, MLH1, SERPINF1, BCAT1, ALDH5A1, SOX11, LHFPL6, TMOD1, RHCG, HSPA2, LMCD1, BAG1, HSPB8, FASTKD5, SERPINB5, CXCL14, GEM, KLK10, FGG, BTG3, APBB2, KHDRBS3, LAMP3, MYO1B,
CANT1, TRIM9, CDC42EP4, KIAA0232, ASCL1, DPYSL3, IFI44L, GSAP, TSPYL5, NR1D2, ATAD2, PER3, TTC39A, C1R, FMO2, PTGES, KLK12, PLTP, ATF7IP, MDK, EIF4A3, ALDH3A1, SCRG1, KRT15, MX1,
MAP2, CYB5A, IRX5, MGP, HPGD, DNAJA3, KLK11, RSAD2, IFI27, PRKDC, SLC24A3, LRIG1, FJX1, HELLS, ACTG2, AZIN1, CEACAM6, UPF3B, RET, MX2, FIS1, SUPT16H, ZC3HAV1, SERPINB4, PDGFRL,
GPM6B, TGM1, ARHGDIB, CAST, AOPEP, ZKSCAN1, MEIS2, SAMD4A, TNS1, KRAS, HNRNPAB, HIGD2A, SCEL, ANOS1, PBX3, PHKA1, SEMA5A, SYBU, ATP10B, NCAM1, SIGMAR1, TRIM29, RNASE1, ISG15, SPRR3,
IGFBP5, WNK1, MEIS1, PTN, LYPLA1, S100A9, GAS1, THBS4, LMOD1, RHOBTB3, MOXD1, NSG1, DACH1, WEE1, TXNDC9, FOXG1, KCNMB1, AQP1, STOM, PURA, RAB15, GUCY1A1, TSPAN13, SORBS1, MRPS16,
TMPRSS11E, FBLN1, TM7SF3, ASPN, OAS1, KANK1, CYP4B1, KLK5, FOXC1, CLTB, CSRP1, TACC2, FLT3, NFATC3, ACSL6, ROBO1, OXTR, IFIT1, ATP1A2, PTPN11, RUNX1, COPS7A, F3, DNAJA1, MLC1,
ZFAND5, DAAM1, NXN, CHL1, GSTA4, TIMP4, LPL, GPX2, SFTPA2, SMARCA2, ADH1B, SCGB1A1, SCUBE2, SPINK5, CNN1, MSMB, FERMT1, SRC, A2M, PUF60, SPARCL1, C1S, AHNAK2, ZC3H13, PLEKHA5,
RNF43, NEIL3, CRCT1, GNAL, TM4SF4, AEBP1, PTPRZ1, UBQLN2, AHCY, STK10, SLC1A3, MAOB, NRIP3, NME4, KLK6, PMP2, ACOX1, NIP7, RBP1, OAS3, ALOX5

Down-regulated or lower (246):
SMYD2, MAPKAPK3, UGGT2, CDKN1A, ANPEP, HPCAL1, CTSC, CLASRP, CHN2, HK2, FTL, P4HTM, IMPA2, CYTIP, OSBPL10, CD1B, TNFRSF11B, TFEC, ZNF580, COL8A1, STAP1, F2RL1, NECTIN3, TIMM9, GLRX,
GUSB, COTL1, MAGEB2, EFHD2, HOXB6, TGIF1, TFPI, OPN3, PHYH, IL7R, MAGEA12, ABCC5, RNASE6, PLIN3, EIF2S3, APMAP, IKZF1, ADAM9, LPXN, CCR7, CSTA, ANKRD28, DGKZ, DDIT4, RASGRP3,
TEK, LITAF, CDCA4, TLR4, NQO1, ATP2B1, HMG20B, SGPP1, SKAP2, NOSIP, MYRF, PDGFC, PDE4D, NRP1, TMT1A, PXMP2, SRGN, LY96, ACSM3, DSE, CDC25B, TCTA, ALCAM, ITGA5, IARS2,
RHOBTB1, TNFRSF17, BANK1, EVI2A, FBN1, MT1G, HHEX, FKBP1B, PROM1, RGS10, ADM, ZNF83, GZMA, AKR1A1, TGFBI, CDH16, HMOX1, LGALS8, SSX1, PMP22, SLC39A8, SLC3A1, MCUB, FTH1, MGAM,
KLHL24, ID1, GLIPR1, CLEC4A, FZD6, DNAJB2, HS2ST1, PIEZO1, LGALS2, SERPINA1, TNFSF9, CTSZ, SERPINB9, SLCO4C1, RCBTB2, TIMM13, TBC1D15, DEPTOR, STAT4, GNG11, HBD, MAGEA6, FDFT1, TPK1, RRAS2,
KLRB1, ZNF586, CITED2, ADA2, CLIC4, FXYD2, TEX10, ALB, TFRC, CD55, MAPK8IP3, FOSB, SLC7A7, CD3D, APOBEC3G, DHRS2, RAB32, GCA, PRDX2, TGFA, OSBPL3, IL32, BACE2, KCNJ15, HLA-DMB,
LGALS1, DLK1, LPAR6, RTN2, ANK3, GMCL1, ATP8A1, TARP, SLC6A8, MAGEA3, HERPUD1, ARL6IP5, TGFBR2, GALC, NNMT, CDC42, WNT5A, MT2A, SLC9D1, SCG5, SAMSN1, MS4A1, DAB2, CCN3, MYO1D,
KCNJ16, ITK, KRT7, GSTT1, RAP1GAP2, LDB2, BSG, CREB3L2, IGSF6, SALL1, FAM13A, P2RX5, HSPA8, CD8A, STK17A, S100P, TXNIP, MBOAT7, ABHD10, SDC2, ACAA2, ADGRL4, STAR, PMM2, SLC33A1,
NDRG1, CNPY3, KYAT3, SCGB1D2, CDA, GIMAP6, SGK1, HOXB2, AGRN, FGL2, GSTO1, MFSD12, EGR2, ATP11B, TM6SF1, AKR1B1, CDC20, MAN1A1, EDN3, CXCL13, JCHAIN, PDE1A, CD1E, PRKACB, VAMP3,
CA11, GALNT12, ANXA4, G6PD, SLC19A2, PPARG, CD40, IDO1, NMU, PDE2A, MDFIC, DPYD, ESYT1, SSR3, NUAK1, HOXC6, SOCS1, TRIB3, KRT17, CASP8, PPOX
